CB-24-AT90_0.1uM
Homo sapiens, Harmonizome dataset NIBR DRUG-seq U2OS MoA Box Gene Expression Profiles

Dose=0.1uM, Monensin (Novartis, 441145)

Link: https://pubchem.ncbi.nlm.nih.gov/compound/441145
Set type: drug perturbation
Association: gene-drug perturbation associations by differential expression of gene following drug perturbation
Measurement: gene expression by RNA-seq

Increased expression (25):
- DDIT4 (DNA damage inducible transcript 4)
- PGK1 (phosphoglycerate kinase 1)
- S100A6 (S100 calcium binding protein A6)
- YIF1A (Yip1 interacting factor homolog A, membrane trafficking protein)
- TMED9 (transmembrane p24 trafficking protein 9)
- RPS18 (ribosomal protein S18)
- CA9 (carbonic anhydrase 9)
- SEC61G (SEC61 translocon subunit gamma)
- WDR46 (WD repeat domain 46)
- KCTD16 (potassium channel tetramerization domain containing 16)
- TNF (tumor necrosis factor)
- RPL13A (ribosomal protein L13a)
- APRT (adenine phosphoribosyltransferase)
- PTGES3L-AARSD1 (PTGES3L-AARSD1 readthrough)
- SNU13 (small nuclear ribonucleoprotein 13)
- RPS7 (ribosomal protein S7)
- YIPF3 (Yip1 domain family member 3)
- KDELR2 (KDEL endoplasmic reticulum protein retention receptor 2)
- SLC2A1 (solute carrier family 2 member 1)
- EEF1AKMT4 (EEF1A lysine methyltransferase 4)
- COX4I1 (cytochrome c oxidase subunit 4I1)
- RPL11 (ribosomal protein L11)
- SEC61B (SEC61 translocon subunit beta)
- PSMD12 (proteasome 26S subunit, non-ATPase 12)
- S100A9 (S100 calcium binding protein A9)

Decreased expression (17):
- CLPTM1L (CLPTM1 like)
- TAGLN (transgelin)
- DHRS2 (dehydrogenase/reductase 2)
- SERPINE1 (serpin family E member 1)
- LOXL4 (lysyl oxidase like 4)
- ID1 (inhibitor of DNA binding 1)
- CLU (clusterin)
- CAVIN1 (caveolae associated protein 1)
- C1orf198 (chromosome 1 open reading frame 198)
- ABHD16A (abhydrolase domain containing 16A, phospholipase)
- BRAT1 (BRCA1 associated ATM activator 1)
- OGG1 (8-oxoguanine DNA glycosylase)
- KRT17 (keratin 17)
- JPT1 (Jupiter microtubule associated homolog 1)
- TRAPPC12 (trafficking protein particle complex subunit 12)
- EPHX1 (epoxide hydrolase 1)
- DUSP8 (dual specificity phosphatase 8)
